Experiment: GATA3 KO MOUSE GSE39864 CREEDSID GENE 1162 UP
Species: Mus musculus (genes given as human orthologs)
Database: ChEA3 benchmark signatures
Content: genes that go up after a single transcription factor is knocked out, knocked down or overexpressed (GEO study)

Genes (298):
ABCB8, ABHD4, ACAT2, ACTG2, ADAM9, ADAT2, ADGRE1, AGFG1, AICDA, AMY1A, ANXA3, APBA2, APOBEC1, AR, ARHGEF16, ARL6, ARRDC4, ART3, ASAH1, ASNS, AURKB, BAIAP3, BATF2, BCAP29, BCL2L15,
BHLHE40, BIRC5, CAP1, CAPN3, CASP3, CASP4, CCDC88A, CCL1, CCL17, CCNA2, CCNB2, CCR6, CD22, CD300A, CD5L, CD74, CD86, CD9, CDC6, CDCA5, CDH9, CDK1, CDK5R1, CDKL2, CDKN2B,
CDKN2C, CEMIP2, CENPH, CENPK, CHN2, CIRBP, CKAP2, CKS1B, CKS2, CLEC7A, CMA1, CNDP2, CPQ, CRABP2, CRMP1, CRYBG3, CST7, CTSE, CXCL10, CXCR5, CYP27A1, CYP2S1, CYSLTR2, DCXR, DDC,
DDIT4, DENND2D, DNASE1L1, DPP4, DRC1, DTX1, DUSP1, DUSP14, DUSP2, DUSP6, DZIP1, E2F8, EBI3, EHHADH, EMP1, ENDOD1, EPAS1, EPX, ESD, EXO1, EZH2, FABP5, FAM216A, FAM81A, FBN2,
FCER1G, FGF10, FLYWCH2, FOSB, G6PC3, GABRR2, GALK1, GAS2, GATA3, GCNT1, GCSH, GLRX, GNG10, GOLIM4, GPLD1, GPM6B, GSTT2, GZMA, GZMB, HDDC2, HFE, HYI, ICOS, IFITM2, IFNA5,
IFT57, IGFBP4, IKBIP, IL17A, IL18, IL1R1, IL1R2, IL2, IL22, IL33R, IL6, IMMP2L, ITGA7, JDP2, KCNK5, KIF20A, KLHDC2, KLHL5, LARP1B, LGALS1, LGALS3, LGALSL, LILRB4, LMNB1, LRATD1,
LST1, LTA, LYL1, MAGED1, MARCKSL1, MATN2, MED14, MED16, MFSD11, MGARP, MKI67, MORC1, MTHFD2, MYB, MYL7, MYO5A, NAB1, NAGA, NCAPD2, NCAPG, NCAPG2, NCF1, NEFH, NIBAN2, NMB,
NMNAT3, NR2F6, NUCB2, NUDT2, NUF2, PANX1, PAQR7, PAWR, PAX7, PFN2, PHETA2, PITX3, PKDCC, PLA2G7, PLAC8, PLAGL1, PLBD1, PLEKHO1, PLOD2, PLS3, PLSCR1, PMAIP1, POGLUT2, POLE2, PON3,
PPIC, PRC1, PRDM5, PRDX4, PRG2, PRG3, PRICKLE1, PRSS12, PRSS16, PRXL2B, PTTG1, PYGL, RACGAP1, RAD51, RASAL1, RBM3, RECK, REXO2, RILPL2, RNF19B, RNF32, RNF43, RORA, RPAP3, RPGR,
RRM2, RTN2, RYR3, S100A11, S100A4, S100A6, S100A8, S100A9, SCG5, SDCBP2, SEPTIN10, SERPINC1, SF3A1, SH3GL3, SHE, SKAP2, SLAMF6, SLC12A2, SLC12A8, SLC14A1, SLC15A3, SLC25A24, SLC25A35, SLC25A4, SLC2A9,
SLC5A2, SLC5A9, SLC9B2, SMPDL3B, SMYD2, SOCS2, SORD, SPO11, SPRR1A, SQLE, STARD8, SUSD2, SUSD4, SYCE2, TBCD, TCF19, TFRC, TGFBI, TGM2, TIPIN, TJP2, TJP3, TM4SF5, TMEM126A, TMEM205,
TNFAIP3, TNFRSF17, TNFRSF4, TNFSF11, TNFSF13B, TNFSF14, TNFSF8, TNS1, TOP2A, TRAT1, TRDMT1, TSPAN3, TTN, TYROBP, UBE2C, UBE2E2, UQCR10, VIM, VTI1A, WNT10A, ZCCHC18, ZDHHC2, ZFHX3
